# POLR3A

Organism: Homo sapiens
Source: Harmonizome dataset CM4AI KOLF21J CRISPRi Gene Perturbation Atlas
Set type: gene perturbation
Association: gene-gene perturbation associations by differential expression of gene A following perturbation of gene B
Measurement: gene expression by RNA-seq

polymerase (RNA) III (DNA directed) polypeptide A, 155kDa. The protein encoded by this gene is the catalytic component of RNA polymerase III, which synthesizes small RNAs. The encoded protein also acts as a sensor to detect foreign DNA and trigger an innate immune response. [provided by RefSeq, Aug 2011] (NCBI Entrez Gene Database, 11128)

Increased expression (400):
ZFP69 TPGS1 PNMA6A ENHO FAM20A MICALL2 KDF1 ZNF165 PRKAG2 KCNJ3 SLC35A1 ZFP30 FADD SNCB GCK MED26 MASP1 ZNF778 KIF9 TSLP SMYD5 ZFP69B SBK2 NR1H2 ZBTB4
MEGF6 CDH6 IL4R GAS2 CALCRL DEDD2 TMEM179B PAMR1 DKK3 SNIP1 MEX3D KAT2A ACRBP ETV3 ZNF699 NPTXR BET1L RNF139 CCNQ APCDD1L VMA12 GPC1 ZBTB38 CYRIA ZNRD2
NXPH1 NPIPA1 ZNF343 LGR5 NXPH3 SYBU PLK2 CRB3 TRIM47 MFAP3L LRRTM3 ELF4 BTN3A1 SDHAF1 ZNF17 PDE6B REPIN1 RASL10B CTBS NECAB3 DNAJC5G ZNF449 CCDC62 AGFG2 SLC5A8
C1R TP73 ZNF200 FGD3 DACH1 EPHX2 ABHD14A TCL1B PARM1 DNALI1 MSC PML TSC22D4 GABRA4 MORN3 ZNF799 TNFSF11 CXCL5 CRYL1 HENMT1 HYKK ABCF3 TTC6 GFRA1 MX1
RLN2 SLC35G6 ELK3 BACE1 GPR158 USP27X RUNDC3B HYAL1 RRAS STRIP2 HAPLN4 IQCC ZSCAN25 RAP2C SEMA5B PNPLA5 IGSF23 IQCF1 ANO9 HIP1R CEACAM1 DPP7 CAPN5 PARVA ENKUR
TMEM42 TMEM114 ASIC3 KL DPCD TEP1 IMPG1 SPATA2L TMEM265 EFNB1 ACAP3 RUSF1 CCDC191 H3C7 H2AC11 ALKAL2 ARMH1 PVALEF DYNLT5 B4GAT1-DT CFAP119 DNAAF8 CFAP410 NAA80 NEMP2
LOC122539214 TMEM276 GUCY1B1 BRD3OS H2AC13 TYW2 LDHD ZNF177 ODAD1 IL1RAPL2 CCDC81 TINF2 CYP2F1 SPDYE18 LRP11 CES3 SCARA3 PLEKHG4 CAMK1 IPO13 ZNF780A LURAP1 MAMSTR AKAP3 SYCP1
FPGT TMEM231 CYP3A7 ID4 PPM1F PPM1M ADPRM SAMD14 SAMD13 VWCE PACSIN3 CYP4V2 FURIN CXCL16 PRKCD ZNF572 GDF15 PRRT3 FAS ZNF250 LENG1 PNPLA7 RASSF2 PICK1 ARHGAP24
GAGE10 CNPY4 NXNL2 DHDDS S100A14 MPV17L NAALADL1 PF4 LRRIQ3 FAM163B ZNF540 NIPAL2 AFAP1L2 CLEC4G ERCC5 SNX32 KRTAP5-11 FRRS1L FNDC5 NAP1L2 TMEM154 DOHH FAM174B FRS3 RASGEF1C
MFSD6L KRT15 DOC2B MPZL2 STBD1 CCDC9 REC8 RPA4 TFAP2C DACT3 FRZB SNX33 EMP3 CRHR2 MOK DPH1 ANAPC2 C4orf36 GLDN RDM1 ADGRL4 ACTN2 GLIPR2 RIN2 CNRIP1
SHANK3 BOC LRRN4 MAP10 CCDC175 PTPN18 GAMT SLC22A31 TRABD2A MUC19 RUMY3 MROH8 KIAA0513 HELQ LIME1 CKMT1B P2RX3 PCDHA12 FAHD1 AARD ACSBG1 GDPD2 RNF207 NTN1 KLC3
MARS2 SEZ6L SLC27A3 SNX11 RASGRF1 AMACR ALG14 ALG12 KCNK10 KCTD6 FBRS ST8SIA1 GLRA1 CD180 TTC38 CCDC80 ZNF641 MAP4K2 VWC2L SPIN4 CORIN OTX1 IL17C EPPK1 LCA5L
VPREB3 ACADS CCR10 GATM RBP5 CELSR3 IFT38 ZNF568 MDFI OVCH2 RTN4RL1 ZNF266 KIF26B KCTD11 SNTG1 BIVM ASNS SMIM1 VSIG10L WRAP53 RASSF9 TIMP4 KCNH1 SEMA7A NPY
CFAP221 EXOC8 REEP4 RBKS PIK3C2B TSPEAR GPR153 CAND2 DSTYK TACR1 HUNK RBM38 CDC42SE1 CTIF CALB1 AGAP5 NFIC LOC124904942 DCTN3 TRAPPC2 SNX31 PPP1R37 TTC31 SERPINH1 LYPLA1
PDLIM3 AMMECR1L CTSB ATG16L2 RTN4RL2 ZDHHC24 SPDYE3 ARK2C COX19 IL20RB CSTF2 ZNF333 LRRC57 PHB1 PPM1E MAP3K20 BLVRB TGIF1 PTPRJ SRRM3 CIZ1 CASD1 RPL8 GTF2IRD1 CCNI
SUPV3L1 THOC1 TRIM4 PALD1 SHMT2 TMEM97 VDAC1 PUS7L CBX3 MAP3K3 C16orf95 TMEM125 EIF4G3 NCAPG OCIAD2 PHLDB2 MRPL42 ENSA FAM32A PTGES3 GTF2E2 NOTCH1 JTB CBLL1 CCNG1

Decreased expression (276):
GTF2B, ZNF557, MRPL17, ZNF12, ELF1, JAGN1, LZIC, ZNF627, MAT2B, NUFIP1, ACSS3, TM9SF4, MPP1, DPYSL5, MRPL24, CSPG5, CHDH, SEC24C, NUDT14, PRSS35, PER2, TMEM107, TEN1, AXL, NBPF3,
F2R, CCDC28B, MXD4, ZBED3, TMEM158, GEMIN8, GRIP2, CLN5, ST8SIA5, TMEM167B, SENP3, SUSD1, PLEKHA6, OPN3, THBS1, TMEM263, NBPF11, ZMYM3, MSANTD7, KLHDC7A, ARHGEF35, MTSS2, PCNX3, INKA2, PRKCH,
TMEM200A, LCA5, ATP1B2, MED11, RCCD1, ARHGAP31, NUP210L, NBPF19, SOX15, PAAF1, DNER, WDR83, PPP1R15A, ZNF439, MEIOC, CD58, ZNF142, RGS3, CCL26, TRIM5, DNAJC18, TP53I13, COL6A2, POLR3F, SIPA1,
DOCK8, KBTBD4, ABCB9, SLC52A3, QPCT, PLBD1, THOP1, ZFPM2, GPHRB, RNF123, PREB, MRGPRF, GSDMD, FLOT2, GRIK5, RAB4B, SLC27A4, CC2D1A, SDHAF2, MTMR8, DNAJC13, NETO2, UTP4, TMEM63A, LHFPL4,
XNDC1N, SMARCA4, TMEM184B, INCENP, PRSS8, HMGB1, FOXN2, PIK3R1, ZDHHC16, NICOL1, TMEM47, RBMXL1, UBE2Q1, AKT1, SLC13A3, C2CD5, CROCC, COX5B, GINS2, ATP6V1B2, POLR2B, SDHD, CREBZF, ERVK3-1, RBM23,
PRKACA, ETV5, CHD9, UPF2, ELP1, GATD3, DUSP5, SELENOM, TAF13, PNPLA4, POFUT1, EDEM2, NFKB1, RMDN3, NMB, ZNF621, TBCC, PXMP2, FEZF1, ACD, TCN2, CACNA2D3, SPATA6, WDR48, VPS28,
ACVR1B, WDR4, SLC4A7, RNPS1, BNIP1, GRIA1, STK40, GALT, PRPSAP1, DUSP14, SLC35G2, MMP15, GGT7, AEBP1, MARCHF8, C19orf18, ARHGAP4, VCPIP1, SMAGP, TIPE3, IPPK, BOP1, TELO2, SHARPIN, RAMP2,
CLMB, ELK1, ARHGEF19, DIRAS1, ADAT1, CCDC24, EPS8, GFPT1, GUCY2C, OXSR1, HMGCS1, ITPR2, NUSAP1, ZNF827, SRSF1, ARID3B, GPR107, ARL4C, NDUFB3, JAM3, THOC2, RFFL, ST6GALNAC6, SMC5, BBIP1,
VPS37B, SRGAP2, NIT1, DUSP22, ABHD8, MTA2, TSC2, MAPRE2, PLS1, E2F7, CARD19, SPICE1, TLNRD1, SACK1F, SYNGR3, PALM3, LRBA, NDUFV2, RRAS2, HNRNPK, TCTN3, DLGAP4, GTSE1, BRK1, SNRNP48,
CHSY3, DOCK6, NDUFAF7, EEIG2, RPL31, SMARCAD1, MARCHF7, CHKA, BUB1B, S100PBP, CHN2, ZMIZ1, BRINP1, RBM6, POM121C, NR1H3, TMED5, P2RX4, FLNA, AIDA, PBX4, H4C16, ZNF484, HCN1, COBLL1,
SUGCT, LRCH1, POLR1E, ZNF713, MAST1, NLRX1, ARHGAP11B, ERCC4, ZNF865, PPWD1, ZNF460, GTF2H2C, MEST, NDUFAF5, BCAP29, GPLD1, TBC1D2B, LNP1, MTERF1, GALNT6, IL3RA, RAB35, TGFB1, LPL, DMXL2,
BCAS3
